CPC017 MCF7 24H-omdm-2-10.0
Homo sapiens, Enrichr library LINCS L1000 Chem Pert

Set type: genes differentially expressed after treatment with a drug or compound
Resource: https://clue.io/

Up-regulated or higher (21):
ADH5, AKR1C3, ARHGAP35, ASRGL1, CRTC3, CRY2, CYP2W1, DCAF10, DPT, ECHDC2, EYA2, FDFT1, FGA, GRID2, IL22RA1, PLEKHH3, PRAF2, SLC27A3, SNCA, STK10, TRIM13

Down-regulated or lower (6):
- BCKDHB (branched chain keto acid dehydrogenase E1 subunit beta)
- ATP6V0A1 (ATPase H+ transporting V0 subunit a1)
- CHTOP (chromatin target of PRMT1)
- NPAS1 (neuronal PAS domain protein 1)
- GCAT (glycine C-acetyltransferase)
- DOCK6 (dedicator of cytokinesis 6)
